# RORC knockdown 96h HCC515

Organism: Homo sapiens
Source: Enrichr library L1000 Kinase and GPCR Perturbations
Set type: genes differentially expressed after knockdown, knockout, mutation or overexpression of the named gene
Resource: https://clue.io/

Up-regulated or higher (300):
ACACA, ACAD10, ADAM22, ADAM5, ADARB1, ADGB, ADIPOR2, AIF1, AKAP4, ALOX12B, ALOXE3, ANKEF1, ANXA9, APPBP2, ARHGEF1, ARHGEF15, ARSD, ASAP3, ASIP, ATP1B4, ATP2A1, ATP2A3, ATP5F1C, ATP5F1D, BCL2L2,
BICDL1, BIN2, BLZF1, BMP2, BMP5, BTBD7, C2orf68, CAPN5, CARD8, CAV3, CAVIN2, CCDC15, CCDC28B, CCDC40, CCDC69, CCDC7, CCL27, CCN4, CCNT1, CDC34, CDC73, CDK8, CDX1, CEMP1, CFAP410,
CFAP74, CLOCK, CNPY4, COL3A1, COLQ, COPA, COX10, COX7A2L, CPD, CT62, CTF1, CUBN, DBP, DEFB126, DGKD, DKFZP434C153, DLAT, DLEC1, DNAH9, DNAI4, DNAJC17, DNASE1L2, DNPEP, DRAM1, DRD4,
DUX1, EML1, ERCC5, ESRRA, EXOC2, F10, FABP3, FAM106A, FAM90A1, FBXW12, FCGR1A, FCGR1BP, FGF21, FGF23, FGF3, FJX1, FMO6P, FSD1, GBX1, GDF2, GH2, GHRHR, GIPR, GLP1R, GLP2R,
GNGT1, GNL3L, GON4L, GPRASP1, GREB1L, GRK1, GRTP1, GSTM4, GTPBP10, GZMK, H2AC15, H4C7, HAUS2, HIF3A, HIGD1B, HIRIP3, HLA-E, HMG20B, HOXB3, HOXD9, HRAS, HS3ST1, HS6ST1, IDI1, IGF2-AS,
INSIG1, JAG2, JAK3, JRKL, KANK3, KCNA10, KCNC4, KCNJ9, KCNQ4, KDM4D, KIAA1654, KLK14, KRT19P2, KRT35, KRT5, LCMT2, LHX1, LINC00597, LINC01565, LLPH, LOC100130741, LOC100287590, LOC647070, LOC79999, LRRC19,
MADD, MAGEB4, MAGOH2P, MAP3K6, MAPK8IP3, ME1, MECOM, MEP1B, METTL25B, MFSD11, MRPS12, MRPS14, MTCH2, MXD4, MYG1, MYH7, MYH7B, NAT10, NBR2, NECTIN2, NEO1, NEU2, NEURL1, NFKBIE, NFYC,
NHERF2, NNMT, NPFFR1, NR2F2, NRTN, NTN3, NTRK3, NUP155, OAZ3, OPRD1, OPRM1, OR1F1, OR7A17, OTOR, OVGP1, P2RX3, PAM, PARM1, PAX3, PBX1, PCCB, PCDHGA3, PDCD1, PDHA1, PFDN6,
PFKFB2, PGAM2, PIAS3, PIK3C2B, PISD, PKD2L2, PLA2G2E, PLP1, POLRMT, PPP1R10, PRAMEF10, PRKG2, PRLH, PRPF18, PRR4, PSMB10, PSORS1C2, PTDSS2, PURG, PVT1, RAD52, RALBP1, RAPGEF1, RBM17, RBP3,
RERE, RNF10, RNF5, ROPN1B, RPL10, RPL18, RPL21, RPL3, RPS17, RUNX1T1, SARS2, SDHA, SEMA6C, SF3B1, SHCBP1L, SHROOM2, SIL1, SLC16A10, SLC22A6, SLC25A13, SLC27A3, SLC5A4, SLC6A7, SMAD6, SNRNP25,
SNTG2, SOX1, SOX15, SPIDR, SPTB, ST8SIA3, SUPT5H, SVEP1, TBX4, TCEA2, TCHH, TEF, TH, THAP12, THOC5, TIMM50, TLE6, TMCO6, TMEM209, TMEM212, TMEM38B, TRIM17, TRPC3, TRPM8, TULP4,
UBXN1, USP49, UTP14A, VPS9D1, WARS1, WDTC1, WFDC8, WNT8B, XAB2, XIAP, XPO6, YIPF6, ZFP30, ZIC4, ZIM2, ZKSCAN3, ZKSCAN8, ZNF146, ZNF197, ZNF224, ZNF500, ZNF536, ZNF556, ZNF767P, ZSCAN2

Down-regulated or lower (300):
TPP1 PSMB7 DHRS7 SALL1 SUN1 STEAP3 KIF24 ZNF839 ZDHHC24 CRIP2 SIK3 E2F4 DMD ABHD8 NME3 IFT122 GPR173 SHCBP1 POGLUT1 FANCC CLK2 SRPRB PPP1R3C PPM1H CAPRIN1
DVL2 LRP4 FSHR FAM20B MSN SLC31A2 LOXL3 PSMA7 EIF2S2 KLHL22 DNMT1 CUL4B ADAM12 SLC25A32 KIAA0319L BFSP2 AZGP1P1 TAAR5 GFUS RXYLT1 CS POLR2G LAD1 GGA1 CCNB1IP1
ATP6V1H ST13 BCAS2 CNNM1 GATA4 BPY2 DCTN5 PML REXO4 ZNF592 TIA1 NDFIP1 TNFRSF11A PIGO ATP8B1 GDF11 RHD OR7C1 GOLGA2P5 C1orf50 PCDHB1 PRPF4 DCLRE1B SLBP ACOX3
LMO4 TCP10L3 ATP5PB CYP20A1 DUOX2 ZNF419 MNX1 PPARG ADH6 TMEM222 IRS4 PPP1R11 NUP107 DLC1 CACNA2D3 COL4A1 PPCS PLEKHA8P1 PHKA1 PCYT2 TMEM43 VLDLR AKIRIN2-AS1 CRH LMNB1
FBXO38 FAM182B UPF3A MAP3K19 STK16 RECK TPBG WDR55 CD180 INCENP MPRIP MELK HMGXB3 UIMC1 TCP11L1 DOLK RFX2 TROAP ELP3 TOP1 TADA3 IREB2 PHEX ZCCHC4 PMEPA1
ERLIN1 ZNF268 ZCCHC10 KIAA0930 ZFP37 LAMA5 SCG2 VASP LOC100131298 SEC14L5 RELA MAP3K12 SELENOF RIOK2 CDK3 SPP1 DIO2 APOC3 PAX6 MTA1 ASMT OSBPL3 GUCY2C PCNX2 ZC4H2
SP140 EPB41L1 WWP1 RHO RPS27 CILK1 SULT1E1 KLF10 STX18 HYDIN OR5I1 PUM3 TMEM51 PITPNC1 ASAP2 GJB3 IRGQ ABCB11 SLIT1 BIRC5 HAUS6 LCMT1 CD59 SPAG1 NUS1P3
MCM3AP BMAL2 GALR3 HPRT1 SCLY CD68 COX17 CNPY3 FNBP4 PLPP3 CHPF RPL37 KANSL2 SLC6A6 SH3BP1 PNN CTNNAL1 TSPAN3 TTF1 ABHD6 APC LOC155060 CD3D RCC1 DNAJC16
SHMT2 TRAF3IP2 MPP2 PROZ TNPO3 ARL4D MICU1 AP2M1 GORASP1 SEMA4F GNB1L PPM1G MCPH1 STX17 VOPP1 LRRFIP2 ZP2 TAF1D HSD17B3 TOP3B FASTK CCDC87 ANXA2P2 IL17RC MOCS3
GREM2 JMJD1C RAB35 HSPH1 KPNA5 ZFP36L1 DNAJA4 CNR1 PPY PPP3R1 H2BC15 CLN6 RFC4 ZC3H14 ANGPT4 BPTF CDR2 KCNJ14 PFKFB1 BMP6 CP CDCA3 GPR50 PHLPP1 CLIP2
MEX3C CAV1 SIRAL2 LOC729799 MREG MST1R NFX1 SRRM1 PAN2 SEMA7A SRF MYCT1 ART1 EOLA1 VSIG10 LYL1 MAP3K9 NID2 CROCCP2 VPS33B RPS7 NT5E ULBP2 PPP1R13L SSX5
ACADS SGK2 SLC35F6 GPATCH3 G6PC2 AGRN GRIN2C LOC79015 TAS2R8 CSTF2T SH2D3C IGSF3 PABPN1 HSD17B4 SMYD2 LRP1 PDE6D ITGA9 KCNE5 SPEF1 SNRPD3 YAF2 RAB27A WASHC3 TSPAN2
